Genes With An Increase Of SUZ12 Binding In Their Promoter Regions In Corpus Callosum Of BN Vs BACHD Mice PMID31015293
Mus musculus, Enrichr library HDSigDB Mouse 2021

Study: PMID:31015293
Set type: gene signatures collected for Huntington's disease research
Resource: https://www.hdinhd.org/

Genes (34):
Prss16, Pigk, Rgs7, Inpp4b, Lrrcc1, Ptgfr, Fmo2, Smim23, Gys1, Serpinb2, Akap9, Naa12, Aida, Tmem267, Loxhd1, Mtmr2, Snapc3, Cnot10, Itgav, Smg1, Fbxl17, Siglecl2, Eif4enif1, Fndc7, Lgmn,
Gtf2ird1, Srpk2, Mtg2, Pdia5, Ighv1-63, Abcg2, Brox, Creg1, Lrrc8d
